Organism: Homo sapiens
Source: Enrichr library LINCS L1000 Chem Pert
Set type: genes differentially expressed after treatment with a drug or compound
Resource: https://clue.io/

Up-regulated or higher (53):
- ADAMTS7 (ADAM metallopeptidase with thrombospondin type 1 motif 7)
- ADAMTS8 (ADAM metallopeptidase with thrombospondin type 1 motif 8)
- ALDH9A1 (aldehyde dehydrogenase 9 family member A1)
- ALDOA (aldolase, fructose-bisphosphate A)
- ALOX5AP (arachidonate 5-lipoxygenase activating protein)
- APOA1 (apolipoprotein A1)
- ARHGEF6 (Rac/Cdc42 guanine nucleotide exchange factor 6)
- ATP2A3 (ATPase sarcoplasmic/endoplasmic reticulum Ca2+ transporting 3)
- ATP2B1 (ATPase plasma membrane Ca2+ transporting 1)
- ATP5F1D (ATP synthase F1 subunit delta)
- ATP6V0A2 (ATPase H+ transporting V0 subunit a2)
- BNIP3 (BCL2 interacting protein 3)
- BTN2A2 (butyrophilin subfamily 2 member A2)
- CALD1 (caldesmon 1)
- CALU (calumenin)
- CD40 (CD40 molecule)
- CDKL3 (cyclin dependent kinase like 3)
- CEP104 (centrosomal protein 104)
- CEP72 (centrosomal protein 72)
- CLEC1B (C-type lectin domain family 1 member B)
- COPZ1 (coat protein complex I subunit zeta 1)
- CTBP2 (C-terminal binding protein 2)
- CUL9 (cullin 9)
- DCAF11 (DDB1 and CUL4 associated factor 11)
- DR1 (down-regulator of transcription 1)
- EPS8 (EGFR pathway substrate 8, signaling adaptor)
- FBLN2 (fibulin 2)
- GMDS (GDP-mannose 4,6-dehydratase)
- HUS1 (HUS1 checkpoint clamp component)
- IDH2 (isocitrate dehydrogenase (NADP(+)) 2)
- ITGB3 (integrin subunit beta 3)
- KAT7 (lysine acetyltransferase 7)
- KHDRBS3 (KH RNA binding domain containing, signal transduction associated 3)
- L1CAM (L1 cell adhesion molecule)
- LETM1 (leucine zipper and EF-hand containing transmembrane protein 1)
- LHX3 (LIM homeobox 3)
- LLPH (LLP homolog, long-term synaptic facilitation factor)
- MS4A12 (membrane spanning 4-domains A12)
- NALF2 (NALCN channel auxiliary factor 2)
- NENF (neudesin neurotrophic factor)
- NOX4 (NADPH oxidase 4)
- NPAS2 (neuronal PAS domain protein 2)
- NPBWR2 (neuropeptides B and W receptor 2)
- NPY (neuropeptide Y)
- NR0B1 (nuclear receptor subfamily 0 group B member 1)
- NUDT21 (nudix hydrolase 21)
- OPRM1 (opioid receptor mu 1)
- PRNP (prion protein (Kanno blood group))
- PRY (PTPN13 like Y-linked)
- PTPRC (protein tyrosine phosphatase receptor type C)
- QKI (QKI, KH domain containing RNA binding)
- SNX13 (sorting nexin 13)
- ST3GAL6 (ST3 beta-galactoside alpha-2,3-sialyltransferase 6)

Down-regulated or lower (104):
- ADCY2 (adenylate cyclase 2)
- ADGRB2 (adhesion G protein-coupled receptor B2)
- AKTIP (AKT interacting protein)
- ANXA11 (annexin A11)
- ARHGEF7 (Rho guanine nucleotide exchange factor 7)
- ARTN (artemin)
- ASB4 (ankyrin repeat and SOCS box containing 4)
- ASCL1 (achaete-scute family bHLH transcription factor 1)
- ASGR2 (asialoglycoprotein receptor 2)
- ATP2B2 (ATPase plasma membrane Ca2+ transporting 2)
- ATXN10 (ataxin 10)
- AURKA (aurora kinase A)
- B3GNT3 (UDP-GlcNAc:betaGal beta-1,3-N-acetylglucosaminyltransferase 3)
- BBS7 (Bardet-Biedl syndrome 7)
- BECN1 (beclin 1)
- BLNK (B cell linker)
- BLOC1S1 (biogenesis of lysosomal organelles complex 1 subunit 1)
- BMAL1 (basic helix-loop-helix ARNT like 1)
- BNC2 (basonuclin zinc finger protein 2)
- BRCA2 (BRCA2 DNA repair associated)
- C2 (complement C2)
- C2orf68 (chromosome 2 open reading frame 68)
- C6orf47 (chromosome 6 open reading frame 47)
- C6orf62 (chromosome 6 open reading frame 62)
- CACYBP (calcyclin binding protein)
- CBLB (Cbl proto-oncogene B)
- CD320 (CD320 molecule)
- CD8B (CD8 subunit beta)
- CETN3 (centrin 3)
- CFAP68 (cilia and flagella associated protein 68)
- CGREF1 (cell growth regulator with EF-hand domain 1)
- CHL1 (cell adhesion molecule L1 like)
- CHN2 (chimerin 2)
- CIAO3 (cytosolic iron-sulfur assembly component 3)
- CIRSR (corepressor of RBPJ and splicing regulator)
- CLPP (caseinolytic mitochondrial matrix peptidase proteolytic subunit)
- CLSTN1 (calsyntenin 1)
- CLUL1 (clusterin like 1)
- COPS8 (COP9 signalosome subunit 8)
- CORT (cortistatin)
- CPNE6 (copine 6)
- CRB1 (crumbs cell polarity complex component 1)
- CUL4B (cullin 4B)
- DCAF6 (DDB1 and CUL4 associated factor 6)
- DICER1 (dicer 1, ribonuclease III)
- DNAJC2 (DnaJ heat shock protein family (Hsp40) member C2)
- DPM3 (dolichyl-phosphate mannosyltransferase subunit 3, regulatory)
- DUSP3 (dual specificity phosphatase 3)
- DYRK1B (dual specificity tyrosine phosphorylation regulated kinase 1B)
- EFNA5 (ephrin A5)
- EIF3B (eukaryotic translation initiation factor 3 subunit B)
- EMX1 (empty spiracles homeobox 1)
- ERAP1 (endoplasmic reticulum aminopeptidase 1)
- ERG (ETS transcription factor ERG)
- ERG28 (ergosterol biosynthesis 28 homolog)
- ETF1 (eukaryotic translation termination factor 1)
- FAM120A (family with sequence similarity 120 member A)
- FAM131B (family with sequence similarity 131 member B)
- FGA (fibrinogen alpha chain)
- FUBP1 (far upstream element binding protein 1)
- GCAT (glycine C-acetyltransferase)
- GHITM (growth hormone inducible transmembrane protein)
- GNAS (GNAS complex locus)
- GNG5 (G protein subunit gamma 5)
- GPD2 (glycerol-3-phosphate dehydrogenase 2)
- GYS1 (glycogen synthase 1)
- HADHB (hydroxyacyl-CoA dehydrogenase trifunctional multienzyme complex subunit beta)
- HDGFL3 (HDGF like 3)
- HEMK1 (HemK methyltransferase 1, mitochondrial release factors N(5)-glutamine)
- HESX1 (HESX homeobox 1)
- HLF (HLF transcription factor, PAR bZIP family member)
- HLTF (helicase like transcription factor)
- IARS2 (isoleucyl-tRNA synthetase 2, mitochondrial)
- IDS (iduronate 2-sulfatase)
- IFNA2 (interferon alpha 2)
- KCTD12 (potassium channel tetramerization domain containing 12)
- LGMN (legumain)
- LHCGR (luteinizing hormone/choriogonadotropin receptor)
- METRN (meteorin, glial cell differentiation regulator)
- MISP (mitotic spindle positioning)
- NAXD (NAD(P)HX dehydratase)
- NFIB (nuclear factor I B)
- NUP133 (nucleoporin 133)
- OPLAH (5-oxoprolinase, ATP-hydrolysing)
- PAIP1 (poly(A) binding protein interacting protein 1)
- PHKB (phosphorylase kinase regulatory subunit beta)
- POLD4 (DNA polymerase delta 4, accessory subunit)
- PRAF2 (PRA1 domain family member 2)
- PWP1 (PWP1 homolog, endonuclein)
- PYROXD1 (pyridine nucleotide-disulphide oxidoreductase domain 1)
- QTGAL (queuosine-tRNA galactosyltransferase)
- RACK1 (receptor for activated C kinase 1)
- RASA1 (RAS p21 protein activator 1)
- SCP2 (sterol carrier protein 2)
- ST6GAL1 (ST6 beta-galactoside alpha-2,6-sialyltransferase 1)
- STAT5B (signal transducer and activator of transcription 5B)
- SYNGR3 (synaptogyrin 3)
- TM9SF1 (transmembrane 9 superfamily member 1)
- TMEM267 (transmembrane protein 267)
- TPD52L2 (TPD52 like 2)
- VPS28 (VPS28 subunit of ESCRT-I)
- ZDHHC6 (zDHHC palmitoyltransferase 6)
- ZNF174 (zinc finger protein 174)
- ZNF83 (zinc finger protein 83)

Set: CPC015 PHH 24H-mdl 29951-10.0
